Organism: Mus musculus (genes given as human orthologs)
Source: Harmonizome dataset RummaGEO Gene Perturbation Signatures
Set type: gene perturbation
Association: gene-gene perturbation associations by differential expression of genes across RNA-seq samples from NCBI GEO
Measurement: gene expression by RNA-seq

Increased expression (16):
ANKRD34C, CCDC80, CFAP91, CHST5, CIDEA, CRISPLD2, EFCAB12, GPR161, HHATL, ITGA2B, NXPH1, RXRA, SRD5A1, TMEM98, ZDHHC12, ZRANB3

Decreased expression (19):
- CMTM7 (CKLF like MARVEL transmembrane domain containing 7)
- SACK1H (scaffolding CK1 anchoring protein H)
- TTLL13 (tubulin tyrosine ligase like 13)
- CCDC33 (coiled-coil domain containing 33)
- EMILIN1 (elastin microfibril interfacer 1)
- CPM (carboxypeptidase M)
- TLCD2 (TLC domain containing 2)
- NUP43 (nucleoporin 43)
- PLEKHG1 (pleckstrin homology and RhoGEF domain containing G1)
- SHBG (sex hormone binding globulin)
- NUDT6 (nudix hydrolase 6)
- IQANK1 (IQ motif and ankyrin repeat containing 1)
- CDCA4 (cell division cycle associated 4)
- ORMDL2 (ORMDL sphingolipid biosynthesis regulator 2)
- PGK1 (phosphoglycerate kinase 1)
- TPI1 (triosephosphate isomerase 1)
- OMA1 (OMA1 zinc metallopeptidase)
- MTBP (MDM2 binding protein)
- PERP (p53 apoptosis effector related to PMP22)

Gene list: GSE215132_2_v_0_ptpn2_mouse
ifnî³ rgc retina ganglion cell injection wt optiv nerve injury vs cko ifnî³ rgc retina ganglion cell injection ptpn2 ko optiv nerve injury (RummaGEO, )
Study: GSE215132
Link: https://rummageo.com/term-search?q=GSE215132
